# Perturb_10188_KD_JMJD1C_SRP050058

Organism: Homo sapiens
Source: Harmonizome dataset PerturbAtlas Signatures of Differentially Expressed Genes for Gene Perturbations
Set type: gene perturbation
Association: gene-gene perturbation associations by differential expression of gene A following perturbation of gene B
Measurement: gene expression by RNA-seq

KD perturbation targeting JMJD1C in Kasumi-1 cell line (Study accession: SRP050058) (PerturbAtlas)

Increased expression (100):
CTSA LYZ MYL1 PPIC HSD17B10 AZU1 ANXA5 KCNH2 ELANE IGFBP7 CTSS TASL RIN2 TENT5A SLPI CD24 SLA MNDA MAP3K8 PRTN3 PLXNA4 CTSD IRX3 SH3BGRL3 TLR2
LIMA1 VAMP3 LAPTM5 GRN CFAP47 NPC2 GAPT PIR RGCC IQCE CCDC92 AGTRAP PSAP AFF2 TRIB2 GCA FAM219A SLC40A1 TMSB10 ITM2C PIWIL4 TSPAN7 SMPD1 PTPRC H6PD
GXYLT2 B3GALNT2 TPRG1L CXCL8 TNFAIP3 TMEM254 TDRD7 ZDHHC12 KRT10 NIPAL2 TMEM45A NDRG1 CHMP3 TRPC5OS B4GALNT1 CD82 EAF2 P4HB CFAP44 HTATIP2 COL4A5 GLRX ZMAT1 ASAP1 ENC1
DHRS9 PLD4 VAMP8 ERLIN1 CST3 CD53 ZNF608 IRX5 CTSG MFSD1 SAMD9L AIFM2 LGALS13 AP5B1 ACTMAP ZBTB38 CD4 LMO7 HRH2 ZC3H12D MYADM SIRPA MARCHF8 CD33 CPPED1

Decreased expression (100):
- HPSE (heparanase)
- SFXN1 (sideroflexin 1)
- TPSD1 (tryptase delta 1)
- MMP24 (matrix metallopeptidase 24)
- MPL (MPL proto-oncogene, thrombopoietin receptor)
- TSHZ3 (teashirt zinc finger homeobox 3)
- ASS1 (argininosuccinate synthase 1)
- ETV4 (ETS variant transcription factor 4)
- ETV5 (ETS variant transcription factor 5)
- SLC44A2 (solute carrier family 44 member 2 (CTL2 blood group))
- HACD2 (3-hydroxyacyl-CoA dehydratase 2)
- OLFML2A (olfactomedin like 2A)
- SETD7 (SET domain containing 7, histone lysine methyltransferase)
- NPR3 (natriuretic peptide receptor 3)
- HMGA2 (high mobility group AT-hook 2)
- CD109 (CD109 molecule)
- JMJD1C (jumonji domain containing 1C)
- GNB1 (G protein subunit beta 1)
- PLCH1 (phospholipase C eta 1)
- SLC16A1 (solute carrier family 16 member 1)
- TRIQK (triple QxxK/R motif containing)
- GPX7 (glutathione peroxidase 7)
- FKBP5 (FKBP prolyl isomerase 5)
- ADGRG3 (adhesion G protein-coupled receptor G3)
- BZW1 (basic leucine zipper and W2 domains 1)
- DUSP6 (dual specificity phosphatase 6)
- ELOVL6 (ELOVL fatty acid elongase 6)
- SLC2A3 (solute carrier family 2 member 3)
- DOK4 (docking protein 4)
- MRC2 (mannose receptor C-type 2)
- S100P (S100 calcium binding protein P)
- GNPDA1 (glucosamine-6-phosphate deaminase 1)
- ADGRB1 (adhesion G protein-coupled receptor B1)
- KLF10 (KLF transcription factor 10)
- NEMP1 (nuclear envelope integral membrane protein 1)
- TMEM14C (transmembrane protein 14C)
- PDE4B (phosphodiesterase 4B)
- MYRF (myelin regulatory factor)
- SLC19A2 (solute carrier family 19 member 2)
- PADI3 (peptidyl arginine deiminase 3)
- ST18 (ST18 C2H2C-type zinc finger transcription factor)
- MTFR1 (mitochondrial fission regulator 1)
- SETBP1 (SET binding protein 1)
- PHGDH (phosphoglycerate dehydrogenase)
- AFAP1L1 (actin filament associated protein 1 like 1)
- RAB27B (RAB27B, member RAS oncogene family)
- PDHA1 (pyruvate dehydrogenase E1 subunit alpha 1)
- EGR1 (early growth response 1)
- YWHAH (tyrosine 3-monooxygenase/tryptophan 5-monooxygenase activation protein eta)
- GNS (glucosamine (N-acetyl)-6-sulfatase)
- LYN (LYN proto-oncogene, Src family tyrosine kinase)
- TNNT1 (troponin T1, slow skeletal type)
- ADAM10 (ADAM metallopeptidase domain 10)
- LPCAT1 (lysophosphatidylcholine acyltransferase 1)
- RAB40B (RAB40B, member RAS oncogene family)
- NOG (noggin)
- ICMT (isoprenylcysteine carboxyl methyltransferase)
- STAB1 (stabilin 1)
- EDIL3 (EGF like and discoidin domains 3)
- NR5A2 (nuclear receptor subfamily 5 group A member 2)
- PALM2AKAP2 (PALM2 and AKAP2 fusion)
- TPSAB1 (tryptase alpha/beta 1)
- LMAN1 (lectin, mannose binding 1)
- CIAO2B (cytosolic iron-sulfur assembly component 2B)
- SLC39A14 (solute carrier family 39 member 14)
- AIF1 (allograft inflammatory factor 1)
- TTC29 (tetratricopeptide repeat domain 29)
- ESAM (endothelial cell adhesion molecule)
- MAPK8 (mitogen-activated protein kinase 8)
- ATP6V1H (ATPase H+ transporting V1 subunit H)
- TIE1 (tyrosine kinase with immunoglobulin like and EGF like domains 1)
- ERG (ETS transcription factor ERG)
- TMEM14B (transmembrane protein 14B)
- RMI2 (RecQ mediated genome instability 2)
- GSR (glutathione-disulfide reductase)
- INSIG1 (insulin induced gene 1)
- ADGRA2 (adhesion G protein-coupled receptor A2)
- UNC13D (unc-13 homolog D)
- ADSS2 (adenylosuccinate synthase 2)
- LCP2 (lymphocyte cytosolic protein 2)
- IL1RAP (interleukin 1 receptor accessory protein)
- PRDM8 (PR/SET domain 8)
- GPR32 (G protein-coupled receptor 32)
- ZDHHC7 (zDHHC palmitoyltransferase 7)
- NPTX1 (neuronal pentraxin 1)
- SLC7A1 (solute carrier family 7 member 1)
- MMP28 (matrix metallopeptidase 28)
- CARMIL2 (capping protein regulator and myosin 1 linker 2)
- SECISBP2 (SECIS binding protein 2)
- KIF5B (kinesin family member 5B)
- SLC18A2 (solute carrier family 18 member A2)
- LGALS12 (galectin 12)
- ERMP1 (endoplasmic reticulum metallopeptidase 1)
- ALDH1L2 (aldehyde dehydrogenase 1 family member L2)
- OSTC (oligosaccharyltransferase complex non-catalytic subunit)
- ITPRIPL1 (ITPRIP like 1)
- ATP11C (ATPase phospholipid transporting 11C (ATP11C blood group))
- CHKB (choline kinase beta)
- GUCY2C (guanylate cyclase 2C)
- NLRC5 (NLR family CARD domain containing 5)
